MRPL38
Homo sapiens, Harmonizome dataset CM4AI KOLF21J CRISPRi Gene Perturbation Atlas

mitochondrial ribosomal protein L38. Mammalian mitochondrial ribosomal proteins are encoded by nuclear genes and help in protein synthesis within the mitochondrion. Mitochondrial ribosomes (mitoribosomes) consist of a small 28S subunit and a large 39S subunit. They have an estimated 75% protein to rRNA composition compared to prokaryotic ribosomes, where this ratio is reversed. Another difference between mammalian mitoribosomes and prokaryotic ribosomes is that the latter contain a 5S rRNA. Among different species, the proteins comprising the mitoribosome differ greatly in sequence, and sometimes in biochemical properties, which prevents easy recognition by sequence homology. This gene encodes a 39S subunit protein. [provided by RefSeq, Jul 2008] (NCBI Entrez Gene Database, 64978)

Set type: gene perturbation
Association: gene-gene perturbation associations by differential expression of gene A following perturbation of gene B
Measurement: gene expression by RNA-seq

Increased expression (287):
ELAVL4, PDIA2, PRSS41, ADAMTS15, PCDHB4, PCDHB9, MYRF, TNNI1, HES4, PDZD7, CCL5, WT1, ZFP57, PGAM2, BTK, OR2A25, HBA2, CFHR3, ENPP3, CD274, SLC5A8, AKR7L, ZNF492, GPR162, LIPH,
BTN1A1, PAX6, TBR1, PLK5, TMEM89, SUSD5, YY2, GNRH2, ATOH8, TSHZ1, ATP1A4, SP5, HIC1, PMCH, CPB2, KCNIP3, EDDM3A, SSMEM1, GABRA4, SSTR3, TNFSF13, GYPB, GCKR, B3GALT2, GNAT3,
RDH12, C9orf152, GMFG, PLA2G10, DNAI2, SPMAP2L, GPX6, MYH2, STX11, OR6F1, RSPH4A, GIPR, APOBEC3A, MYZAP, ABCC11, ASB2, ZNF441, GNGT2, DERPC, TEDC1, PPIAP39, SPMIP3, GREP1, CCNP, CATSPERZ,
ATP5MGL, ERFE, WDR97, CARMIL3, DNAAF8, LOC112694756, OR52E4, ARMCX5-GPRASP2, ESR1, SLC9A2, AWAT1, TLR7, NHLRC4, IL5, LDHAL6B, CALCA, PEX12, C1orf87, CCIN, C1QTNF3, MYOT, GLIPR1L2, FAM228A, CLEC6A, OSTN,
LTK, LTB, ASIC3, GDF6, STARD6, C7, PGLYRP2, CELA2A, TM6SF1, ADAMDEC1, CBX8, FOXN4, CSPG5, ENTPD3, NAP1L5, CYP2B6, IFITM5, CTXN2, TAPBPL, GSTA2, TMEM253, SLITRK3, MST1, PRTN3, POTEF,
CLEC4C, P2RX7, CPA2, KLF4, RSPH10B2, WFDC8, RFX4, IGFBP7, F2RL3, DNAJB13, KCNK2, FNDC1, CCDC152, SPINK9, DUSP26, HKDC1, APOH, MBOAT4, LHX2, FUT4, PFN4, PSORS1C2, KCNH4, ASCL1, EIF3L,
ABI3, SLC38A11, SMPD3, SLC36A2, ZNF835, C2CD2L, ZNF396, ADRA2A, PIK3R6, SPATA16, ANKDD1B, COL20A1, FAM209A, NR2F2, GPBAR1, AQP1, GCM2, ACADL, GPR150, PITX3, LAMP5, ANKRD30B, C10orf90, HRAS, PLEKHD1,
GAS1, RPH3AL, MFHAS1, RPL12, RPS29, UNC13A, RPL10A, RPL10, PRDM14, PLXNA4, RPL13A, RCC1L, CEBPB, TXNL4A, WDR1, CDK19, RIPK2, ARMC10, RPL26, UBE2S, RPL13, SPINK2, RTL8C, SOX4, OR56B2,
CTH, COG8, RPS9, AMD1, TMEM265, TOMM20, RPLP0, RPL27, LTBR, MARS2, ICAM1, MAT1A, TOGARAM2, IFITM3, CALB2, DNAH6, ZXDB, GOLGA3, ATF1, UBALD2, PPFIBP1, DKC1, ADAM9, NR1D2, SLC38A2,
LHX8, CRACR2A, IFIT1, H4C6, CCDC157, TMEM278, INKA1, NDNF, RNF180, NUP37, WDR26, RPS7, KIF21A, ZNF785, ATP9B, SRRD, STRN3, SLC25A39, MTG1, SHOC1, RBM6, CBFB, KIF26A, TKFC, RPL24,
RCHY1, PTPMT1, RPL17, RCAN1, GABARAPL2, GPX4, URI1, NME9, CRYZ, SMIM20, DACH2, GBGT1, RACK1, QTMAN, HTR2B, CAPS2, ZNF43, SNX15, SLTM, NFXL1, TP53RK, DNAH14, STAR, AK6, MTMR14,
FTL, AUH, SMYD4, CYP2S1, RPS28, KCNJ6, N4BP2L1, CD24, DDX18, HSPA8, PSME1, PTGR3

Decreased expression (134):
- SERPINE1 (serpin family E member 1)
- ACTA1 (actin alpha 1, skeletal muscle)
- CNTN2 (contactin 2)
- DHRS2 (dehydrogenase/reductase 2)
- KCNAB3 (potassium voltage-gated channel subfamily A regulatory beta subunit 3)
- IL32 (interleukin 32)
- FOXI3 (forkhead box I3)
- GREM2 (gremlin 2, DAN family BMP antagonist)
- WDR64 (WD repeat domain 64)
- G0S2 (G0/G1 switch 2)
- TTLL11 (tubulin tyrosine ligase like 11)
- C2orf72 (chromosome 2 open reading frame 72)
- XPA (XPA, DNA damage recognition and repair factor)
- C1R (complement C1r)
- LRRC66 (leucine rich repeat containing 66)
- FRMD1 (FERM domain containing 1)
- GIP (gastric inhibitory polypeptide)
- PLXNB2 (plexin B2)
- TP73 (tumor protein p73)
- CHRND (cholinergic receptor nicotinic delta subunit)
- NAPSA (napsin A aspartic peptidase)
- ZNF285 (zinc finger protein 285)
- SLC25A20 (solute carrier family 25 member 20)
- RGPD1 (RANBP2 like and GRIP domain containing 1)
- COL7A1 (collagen type VII alpha 1 chain)
- TRIM72 (tripartite motif containing 72)
- KLF9 (KLF transcription factor 9)
- FKBP7 (FKBP prolyl isomerase 7)
- SIRPA (signal regulatory protein alpha)
- LRRC19 (leucine rich repeat containing 19)
- CLUL1 (clusterin like 1)
- MAPT (microtubule associated protein tau)
- SEMA4G (semaphorin 4G)
- RWDD2B (RWD domain containing 2B)
- NTMT2 (N-terminal Xaa-Pro-Lys N-methyltransferase 2)
- MOK (MOK protein kinase)
- SDS (serine dehydratase)
- CPXM1 (carboxypeptidase X, M14 family member 1)
- PKIB (cAMP-dependent protein kinase inhibitor beta)
- MINDY4 (MINDY lysine 48 deubiquitinase 4)
- SMAD9 (SMAD family member 9)
- RUMY3 (RUMY family member 3)
- EPOP (elongin BC and polycomb repressive complex 2 associated protein)
- FOS (Fos proto-oncogene, AP-1 transcription factor subunit)
- ZNF845 (zinc finger protein 845)
- MED18 (mediator complex subunit 18)
- PDGFRL (platelet derived growth factor receptor like)
- NPTXR (neuronal pentraxin receptor)
- SELENOS (selenoprotein S)
- SLC10A3 (solute carrier family 10 member 3)
- ATXN7L3 (ataxin 7 like 3)
- MCU (mitochondrial calcium uniporter)
- ZNF609 (zinc finger protein 609)
- PRKCD (protein kinase C delta)
- HMCN2 (hemicentin 2)
- ZFP42 (ZFP42 zinc finger protein)
- RASAL1 (RAS protein activator like 1)
- RNF10 (ring finger protein 10)
- ADPRM (ADP-ribose/CDP-alcohol diphosphatase, manganese dependent)
- CMIP (c-Maf inducing protein)
- CELF1 (CUGBP Elav-like family member 1)
- ZNF221 (zinc finger protein 221)
- NPIPA2 (nuclear pore complex interacting protein family member A2)
- PEX11G (peroxisomal biogenesis factor 11 gamma)
- CAPN6 (calpain 6)
- OGDHL (oxoglutarate dehydrogenase L)
- MAFK (MAF bZIP transcription factor K)
- CHRNB1 (cholinergic receptor nicotinic beta 1 subunit)
- GRM1 (glutamate metabotropic receptor 1)
- RAPGEF3 (Rap guanine nucleotide exchange factor 3)
- KCP (kielin cysteine rich BMP regulator)
- PIP5K1A (phosphatidylinositol-4-phosphate 5-kinase type 1 alpha)
- AMT (aminomethyltransferase)
- FUZ (fuzzy planar cell polarity protein)
- RFTN1 (raftlin, lipid raft linker 1)
- UBAC1 (UBA domain containing 1)
- CCDC127 (coiled-coil domain containing 127)
- FBXO2 (F-box protein 2)
- DRC9 (dynein regulatory complex subunit 9)
- CSTF2 (cleavage stimulation factor subunit 2)
- DRC8 (dynein regulatory complex subunit 8)
- KIF25 (kinesin family member 25)
- ST7 (suppression of tumorigenicity 7)
- DNTTIP1 (deoxynucleotidyltransferase terminal interacting protein 1)
- POLR2J3 (RNA polymerase II subunit J3)
- NTRK3 (neurotrophic receptor tyrosine kinase 3)
- DKKL1 (dickkopf like acrosomal protein 1)
- LRRTM3 (leucine rich repeat transmembrane neuronal 3)
- PYGM (glycogen phosphorylase, muscle associated)
- CFAP410 (cilia and flagella associated protein 410)
- RNFT1 (ring finger protein, transmembrane 1)
- ADGRG6 (adhesion G protein-coupled receptor G6)
- PCDHA9 (protocadherin alpha 9)
- F11R (F11 receptor)
- OXCT1 (3-oxoacid CoA-transferase 1)
- ARHGAP44 (Rho GTPase activating protein 44)
- DDX39B (DExD-box helicase 39B)
- DNAAF3 (dynein axonemal assembly factor 3)
- LSMEM2 (leucine rich single-pass membrane protein 2)
- HSD17B3 (hydroxysteroid 17-beta dehydrogenase 3)
- A2ML1 (alpha-2-macroglobulin like 1)
- RALGAPA2 (Ral GTPase activating protein catalytic subunit alpha 2)
- PPP1R15A (protein phosphatase 1 regulatory subunit 15A)
- CYBRD1 (cytochrome b reductase 1)
- PPP1R1B (protein phosphatase 1 regulatory inhibitor subunit 1B)
- ALDH1A3 (aldehyde dehydrogenase 1 family member A3)
- BCL6 (BCL6 transcription repressor)
- CAMK2D (calcium/calmodulin dependent protein kinase II delta)
- MRPL45 (mitochondrial ribosomal protein L45)
- CCDC34 (coiled-coil domain containing 34)
- ASTN1 (astrotactin 1)
- MAML3 (mastermind like transcriptional coactivator 3)
- VDAC3 (voltage dependent anion channel 3)
- NMRK2 (nicotinamide riboside kinase 2)
- NEDD4L (NEDD4 like E3 ubiquitin protein ligase)
- NPIPB4 (nuclear pore complex interacting protein family member B4)
- CCDC15 (coiled-coil domain containing 15)
- MED12 (mediator complex subunit 12)
- FARP1 (FERM, ARH/RhoGEF and pleckstrin domain protein 1)
- HNRNPU (heterogeneous nuclear ribonucleoprotein U)
- ATAD2 (ATPase family AAA domain containing 2)
- SLCO4C1 (solute carrier organic anion transporter family member 4C1)
- GLRA2 (glycine receptor alpha 2)
- IRS1 (insulin receptor substrate 1)
- KCNQ1 (potassium voltage-gated channel subfamily Q member 1)
- SLC25A24 (solute carrier family 25 member 24)
- MARF1 (meiosis regulator and mRNA stability factor 1)
- CARD11 (caspase recruitment domain family member 11)
- DGAT1 (diacylglycerol O-acyltransferase 1)
- TMEM25 (transmembrane protein 25)
- KIF18B (kinesin family member 18B)
- BACE1 (beta-secretase 1)
- ORC3 (origin recognition complex subunit 3)
- MIGA1 (mitoguardin 1)
